# chlorpromazine-5577

Organism: Homo sapiens
Source: Enrichr library Old CMAP
Set type: genes differentially expressed after treatment with a drug or compound
Resource: http://www.broadinstitute.org/cmap/

Up-regulated or higher (100):
- A2M (alpha-2-macroglobulin)
- ABCB9 (ATP binding cassette subfamily B member 9)
- ABCD4 (ATP binding cassette subfamily D member 4)
- ADARB1 (adenosine deaminase RNA specific B1)
- ALDOB (aldolase, fructose-bisphosphate B)
- ANKRD2 (ankyrin repeat domain 2)
- APOBEC3G (apolipoprotein B mRNA editing enzyme catalytic subunit 3G)
- APOH (apolipoprotein H)
- ARID1A (AT-rich interaction domain 1A)
- ARID5A (AT-rich interaction domain 5A)
- ARVCF (ARVCF delta catenin family member)
- ATAT1 (alpha tubulin acetyltransferase 1)
- ATXN2L (ataxin 2 like)
- BUB1 (BUB1 mitotic checkpoint serine/threonine kinase)
- C8A (complement C8 alpha chain)
- CACNG1 (calcium voltage-gated channel auxiliary subunit gamma 1)
- CAMK2B (calcium/calmodulin dependent protein kinase II beta)
- CAPN10 (calpain 10)
- CCNP (cyclin P)
- CENPO (centromere protein O)
- CHRNA3 (cholinergic receptor nicotinic alpha 3 subunit)
- CLDN17 (claudin 17)
- CLPS (colipase)
- COL14A1 (collagen type XIV alpha 1 chain)
- CYP24A1 (cytochrome P450 family 24 subfamily A member 1)
- CYP26B1 (cytochrome P450 family 26 subfamily B member 1)
- CYP2C9 (cytochrome P450 family 2 subfamily C member 9)
- DEFA4 (defensin alpha 4)
- DGCR8 (DGCR8 microprocessor complex subunit)
- DLX2 (distal-less homeobox 2)
- DPF1 (double PHD fingers 1)
- DPYSL3 (dihydropyrimidinase like 3)
- DRD1 (dopamine receptor D1)
- DYNC1LI2 (dynein cytoplasmic 1 light intermediate chain 2)
- EGFR (epidermal growth factor receptor)
- ELN (elastin)
- ESR1 (estrogen receptor 1)
- FBLN1 (fibulin 1)
- FCMR (Fc mu receptor)
- FOXF1 (forkhead box F1)
- FRMD8 (FERM domain containing 8)
- GABRD (gamma-aminobutyric acid type A receptor subunit delta)
- GFI1 (growth factor independent 1 transcriptional repressor)
- GLRA2 (glycine receptor alpha 2)
- GP1BB (glycoprotein Ib platelet subunit beta)
- GREB1L (GREB1 like retinoic acid receptor coactivator)
- HAAO (3-hydroxyanthranilate 3,4-dioxygenase)
- HAPLN1 (hyaluronan and proteoglycan link protein 1)
- HFE (homeostatic iron regulator)
- HNF4A (hepatocyte nuclear factor 4 alpha)
- HPX (hemopexin)
- HUS1 (HUS1 checkpoint clamp component)
- HYAL3 (hyaluronidase 3)
- IFT27 (intraflagellar transport 27)
- IL1R2 (interleukin 1 receptor type 2)
- IL36G (interleukin 36 gamma)
- IMPG2 (interphotoreceptor matrix proteoglycan 2)
- IQSEC2 (IQ motif and Sec7 domain ArfGEF 2)
- ITGAX (integrin subunit alpha X)
- ITGB8 (integrin subunit beta 8)
- IVL (involucrin)
- KIF1A (kinesin family member 1A)
- KIF25-AS1 (KIF25 antisense RNA 1)
- KLHL25 (kelch like family member 25)
- KRT75 (keratin 75)
- LOC100287659
- LOC729164
- MAOB (monoamine oxidase B)
- MEG3 (maternally expressed 3)
- MEGF8 (multiple EGF like domains 8)
- MLANA (melan-A)
- MLLT1 (MLLT1 super elongation complex subunit)
- MOBP (myelin associated oligodendrocyte basic protein)
- MYH14 (myosin heavy chain 14)
- NNAT (neuronatin)
- PAPPA2 (pappalysin 2)
- PCDHB11 (protocadherin beta 11)
- PDE10A (phosphodiesterase 10A)
- PPP1R37 (protein phosphatase 1 regulatory subunit 37)
- PRB3 (proline rich protein BstNI subfamily 3)
- PRDX2 (peroxiredoxin 2)
- PSG11 (pregnancy specific beta-1-glycoprotein 11)
- PTGIS (prostaglandin I2 synthase)
- RAB3B (RAB3B, member RAS oncogene family)
- ROBO3 (roundabout guidance receptor 3)
- RYR2 (ryanodine receptor 2)
- SAFB (scaffold attachment factor B)
- SAMD4A (sterile alpha motif domain containing 4A)
- SAMSN1 (SAM domain, SH3 domain and nuclear localization signals 1)
- SLC9A5 (solute carrier family 9 member A5)
- STS (steroid sulfatase)
- SYK (spleen associated tyrosine kinase)
- TBCD (tubulin folding cofactor D)
- TEF (TEF transcription factor, PAR bZIP family member)
- TNFRSF9 (TNF receptor superfamily member 9)
- TRPC3 (transient receptor potential cation channel subfamily C member 3)
- USP2 (ubiquitin specific peptidase 2)
- WNT16 (Wnt family member 16)
- ZFTRAF1 (zinc finger TRAF-type and ring finger containing 1)
- ZNF695 (zinc finger protein 695)

Down-regulated or lower (100):
- ACBD4 (acyl-CoA binding domain containing 4)
- ADGRE5 (adhesion G protein-coupled receptor E5)
- AMFR (autocrine motility factor receptor)
- ARHGEF17 (Rho guanine nucleotide exchange factor 17)
- ARTN (artemin)
- ASH1L (ASH1 like histone lysine methyltransferase)
- B9D2 (B9 domain containing 2)
- BGLAP (bone gamma-carboxyglutamate protein)
- BHLHE41 (basic helix-loop-helix family member e41)
- C19orf73 (chromosome 19 open reading frame 73)
- CBR4 (carbonyl reductase 4)
- CCDC69 (coiled-coil domain containing 69)
- CCNT1 (cyclin T1)
- CDC42EP1 (CDC42 effector protein 1)
- CFD (complement factor D)
- CLDN15 (claudin 15)
- CNKSR1 (connector enhancer of kinase suppressor of Ras 1)
- CRYL1 (crystallin lambda 1)
- CXADR (CXADR cell adhesion molecule)
- CYP26A1 (cytochrome P450 family 26 subfamily A member 1)
- DNAJC28 (DnaJ heat shock protein family (Hsp40) member C28)
- EFNA3 (ephrin A3)
- EXD3 (exonuclease 3'-5' domain containing 3)
- FADS2 (fatty acid desaturase 2)
- FAM110B (family with sequence similarity 110 member B)
- FAM120C (family with sequence similarity 120 member C)
- FAM131A (family with sequence similarity 131 member A)
- FAM204A (family with sequence similarity 204 member A)
- FER (FER tyrosine kinase)
- FRMD1 (FERM domain containing 1)
- GABPA (GA binding protein transcription factor subunit alpha)
- GAMT (guanidinoacetate N-methyltransferase)
- GNA14 (G protein subunit alpha 14)
- H2BC17 (H2B clustered histone 17)
- H2BC4 (H2B clustered histone 4)
- H4C11 (H4 clustered histone 11)
- HERC5 (HECT and RLD domain containing E3 ubiquitin protein ligase 5)
- HNRNPA3P1 (heterogeneous nuclear ribonucleoprotein A3 pseudogene 1)
- HOXA4 (homeobox A4)
- ITGA10 (integrin subunit alpha 10)
- KITLG (KIT ligand)
- KRT15 (keratin 15)
- LGMN (legumain)
- LIN7A (lin-7 cell polarity scaffold A)
- LMNB1 (lamin B1)
- LOC100134713
- MED15 (mediator complex subunit 15)
- MOSPD3 (motile sperm domain containing 3)
- NRGN (neurogranin)
- NT5DC3 (5'-nucleotidase domain containing 3)
- NTF3 (neurotrophin 3)
- NXPH4 (neurexophilin 4)
- ONECUT2 (one cut homeobox 2)
- PANK4 (pantothenate kinase 4 (inactive))
- PARD6B (par-6 family cell polarity regulator beta)
- PARG (poly(ADP-ribose) glycohydrolase)
- PCDHA9 (protocadherin alpha 9)
- PCDHB3 (protocadherin beta 3)
- PIK3R2 (phosphoinositide-3-kinase regulatory subunit 2)
- PLA2G10 (phospholipase A2 group X)
- PRF1 (perforin 1)
- PRSS22 (serine protease 22)
- PTPRS (protein tyrosine phosphatase receptor type S)
- PYCR3 (pyrroline-5-carboxylate reductase 3)
- RARS1 (arginyl-tRNA synthetase 1)
- RFPL3 (ret finger protein like 3)
- RHPN1-AS1 (RHPN1 antisense RNA 1)
- RIGI (RNA sensor RIG-I)
- RPL23AP32 (ribosomal protein L23a pseudogene 32)
- RRAGB (Ras related GTP binding B)
- RTL10 (retrotransposon Gag like 10)
- SDC3 (syndecan 3)
- SECISBP2 (SECIS binding protein 2)
- SGCE (sarcoglycan epsilon)
- SLC12A8 (solute carrier family 12 member 8)
- SLC12A9 (solute carrier family 12 member 9)
- SLC22A14 (solute carrier family 22 member 14)
- SLC26A2 (solute carrier family 26 member 2)
- SLC27A6 (solute carrier family 27 member 6)
- SLC9A8 (solute carrier family 9 member A8)
- STIM1 (stromal interaction molecule 1)
- STX1A (syntaxin 1A)
- TAF15 (TATA-box binding protein associated factor 15)
- TAOK1 (TAO kinase 1)
- TDRD1 (tudor domain containing 1)
- TEDC2 (tubulin epsilon and delta complex 2)
- TH (tyrosine hydroxylase)
- TMEM53 (transmembrane protein 53)
- TNFRSF11A (TNF receptor superfamily member 11a)
- TPK1 (thiamin pyrophosphokinase 1)
- TRPV6 (transient receptor potential cation channel subfamily V member 6)
- TUBG2 (tubulin gamma 2)
- TUT1 (terminal uridylyl transferase 1, U6 snRNA-specific)
- USP19 (ubiquitin specific peptidase 19)
- ZFHX2 (zinc finger homeobox 2)
- ZNF124 (zinc finger protein 124)
- ZNF205 (zinc finger protein 205)
- ZNF286A (zinc finger protein 286A)
- ZNF324 (zinc finger protein 324)
- ZNF747 (zinc finger protein 747)
